Organism: Homo sapiens
Source: Harmonizome dataset LINCS L1000 CMAP Signatures of Differentially Expressed Genes for Small Molecules
Set type: small molecule perturbation
Association: gene-small molecule associations by differential expression of gene following small molecule perturbation
Measurement: gene expression by L1000 assay

Increased expression (80):
1060P11.3 ADM AHSA1 ATF3 BAG3 BTG2 BTG3 CD74 CEMIP CHI3L1 CHST1 COL1A1 CSRP1 CXCL13 DNAJB1 DNAJB4 DUSP1 DUSP2 EGR1 EMX2 FGFR2 FOS FZD10 GAGE3 GAS6
GBP1 GPNMB H2BC8 HCAR3 HERPUD1 HMOX1 HSP90AB1 HSPA1A HSPA6 HSPD1 HSPH1 IER5 IFI27 IGFBP7 IGKV1-5 IGKV4-1 ISG20 JMJD6 JUN KCNJ2 KDM3A KLHL21 LST1 MAGEA3 MAGEA6
MAN1A1 MAP1LC3B MFAP5 MMP9 MXI1 MYO6 OLFML2A OSBPL1A OSER1 PLIN2 PPP1R15A RGS5 RTN1 SCGB1D2 SCGB2A2 SELENOP SERPING1 SESN1 SLC22A4 SLC2A5 SRGN TCF7L2 THY1 TPPP3 VAMP1
VEGFA WFS1 XIST ZNF292 ZNF395

Decreased expression (94):
ACACA, EFNB2, PIK3R3, MSH6, RARRES1, GRN, IDH1, FABP7, AKAP8, MAP4K4, NUSAP1, TFF1, TPD52L1, AGR2, TCN1, DAG1, B3GNT2, DHCR24, CTSC, CHPT1, TNC, MUC1, TBC1D4, HES1, CYB5A,
C1orf116, ID2, GPX3, KIF20A, TM4SF1, NFIB, APPBP2, NIPSNAP1, FBXW2, SOX4, PCTP, CCNA2, TSPAN1, DUSP6, SPINT2, NPY, PLK1, JADE1, ADO, DBI, ANP32A, TMPO, ARHGEF3, AURKA, WWTR1,
BST2, CRIP1, PTTG1, MYO5C, PATZ1, SUV39H1, ZBTB18, ALDH1A3, KCNJ16, ARHGAP29, GET1, F3, CRYBG1, DLGAP5, FABP5, FABP4, TGFBR2, IMP3, GPX1, MYC, MED1, BLTP2, CENPA, MGP, CCNF,
PURA, G0S2, ALDH1A1, B3GNT1, HOXC6, RGS2, MAPKAPK3, MGAT2, BDH1, PPP3CA, SCNN1A, RRP1B, EFEMP1, CFH, ACBD3, EED, TIPARP, PIP4K2B, NFKBIA

Gene set: BRD-A76490030_2-[(chloroacetyl)(3,4-dimethylphenyl)amino]-N-cyclohexyl-2-pyridin-3-ylacetamide_HCC515_6.0_h_10.0_um
